# Cognate cerevisiae antifungal albicans library, PMC5810496 (Table2)

Organism: Homo sapiens
Source: Enrichr library Table Mining of CRISPR Studies
Set type: hits from tables of published CRISPR screens

Genes (13):
UPRT, CDC37, ABCB1, ARP3, TTC4, FAS, CDR2, SGT1, KCNH2, ARF4, INHCAP, ARP2, CDR1

Study: PMC5810496
